Organism: Homo sapiens
Source: Enrichr library L1000 Kinase and GPCR Perturbations
Set type: genes differentially expressed after knockdown, knockout, mutation or overexpression of the named gene
Resource: https://clue.io/

Up-regulated or higher (300):
ABCC8, ABCC9, ABHD8, ABL2, ACOT11, ADAMTS6, ADARB2, ADGRB3, ADGRF1, ADRA1A, ADRB2, AGFG2, AGRP, AP4S1, APC, ARSB, ARSD, ASMTL-AS1, ATF6B, ATRX, AVPR1A, AVPR2, BBS10, BIN3-IT1, BLVRA,
BOK, BTBD7, C19orf73, C3orf18, CACNB1, CACNB2, CACNG5, CASP4, CAV3, CC2D1A, CCDC134, CCDC93, CCT8, CCT8L2, CDKL5, CEP250, CHAT, CHD7, CHRNA10, CIRSR, CLCN2, CNNM1, COA1, COLQ, CRELD1,
CRYBG2, CYP2R1, DAB1, DAGLA, DGCR6L, DLC1, DLX6, DNAJC4, DPP6, DPY19L1, DTNA, DTNB, EDA, EDC4, EEA1, EFCC1, EMX1, ERC2-IT1, EVI5, FAAP24, FAM204A, FAM50B, FAM66D, FAM90A1, FASTKD2,
FBXO22, FBXO41, FGF12, FGF18, FGF5, FLJ13224, FOXL1, G6PC2, GADD45GIP1, GDF11, GDF5, GNGT1, GOLGA6A, GP6, GPR3, GPR75, GRIA3, GRIA4, H1-1, H2AC18, H2AC4, H3C1, H3C12, H4C13, HEATR6,
HOXA6, HPS1, HS3ST3B1, HTR1E, HTR7, HTT, ICA1, IDUA, IFNA2, IFT54, IGSF9B, IKZF4, IL33R, IMPG2, INE1, INPP4A, INPP5K, INSL6, IQSEC3, IRS4, KIAA0087, KIAA0319, KIF25-AS1, KIR2DS4, KLHL35,
KMT2A, KMT2D, KRI1, KRT36, LCAT, LCOR, LETM1, LILRA1, LILRA3, LINC00474, LINC01565, LOC100093698, LOC100287483, LOC57399, LOC644450, LOC647070, LOC729164, LOC79999, LOC92249, LPAL2, LPCAT4, LRP2BP, LRRC3, LY6G6E, MAMLD1,
MAP3K12, MAP7D3, MAPK11, MAPKAPK5-AS1, MBL1P, MC1R, MC3R, MCF2, MCFD2, MED12, MKRN3, MPL, MRPL41, MSI1, MTMR8, MTRF1L, MUC1, MYBBP1A, MYO7A, MYT1, NFATC1, NHLH2, NKX6-1, NOP14-AS1, NR2C2,
NR2E3, NR3C1, NR5A1, NRIP2, NXF2, OPRK1, OPRL1, OR10C1, OR2H1, OR2H2, OR7E19P, OTOF, OTUD4, PACS1, PAK6, PARD6A, PCDHB11, PCDHB12, PCDHB13, PCDHB3, PCDHB6, PCDHGB5, PCNX2, PDCD6, PDE3A,
PEX26, PFN1, PHF3, PHKG2, PKD2L2, PLAAT2, PMS2P4, POMT2, POU2F2, POU3F2, POU3F4, PPFIA4, PPIAL4A, PPP4R2, PPP4R4, PRAMEF12, PRDM13, PRDM9, PRKAA2, PSMD9, PTGER1, PTK6, RAB40A, RAB6B, RASGRF1,
RASSF8, RBM48, RDH8, RFX3, RGS12, RGS6, RIMS2, RLBP1, RMND5A, RNLS, ROBO4, ROS1, RPAIN, RPL23AP32, RS1, SAMD4A, SARDH, SBNO1, SCGB1D1, SEMA3B, SFI1, SH2D3C, SHOX, SIGLEC8, SLC24A1,
SLC34A1, SLC38A7, SLC9A5, SMIM2, SOX1, SPACA1, SPATA1, SPATA31C2, SRRT, STK4, SUGP1, SYDE1, TACR1, TAF7L, TAOK2, TARS2, TAS2R3, TBC1D29P, TBX1, TCOF1, THAP3, THNSL1, THPO, TIMM50, TNNI3K,
TNXB, TPT1P8, TRBV10-2, TRPV4, TSR3, UBTF, UCN, USP22, VPS53, VPS9D1, WBP4, WNT11, WRNIP1, WSCD2, YY2, ZC3H7B, ZIC4, ZKSCAN5, ZMYM5, ZMYND8, ZNF224, ZNF276, ZNF3, ZNF335, ZSCAN12

Down-regulated or lower (300):
YY1, RPL13A, C14ORF56, RPS19, TCF3, BRD7P3, FAM182B, CACNG4, UBAP2L, GABRR2, PCBD1, ZBTB5, KIF22, CRHR1, RNF126, FSHR, RPL8, HOXC13, TRIT1, FAM20B, APTX, SYT5, HS2ST1, IGH, COX10,
GTF3C2, HDGF, WNT6, MYCL, ADAM19, COQ7, ANXA2, MED8, ANP32CP, CYP19A1, MED20, SAA3P, FOXC2, DNAJC11, TRAF2, PRDM14, POLRMT, EDC3, IL17A, DIAPH2-AS1, PHTF2, GLYR1, DNM1, HCG26, GRTP1,
CNGB1, PLAA, ARHGAP1, PPP5C, CABP2, KAT8, TSSK1B, CDH20, FOXH1, HCN4, GMEB1, MDH2, NIPSNAP1, SETD3, PTBP1, FKBPL, BMP8B, KLHL18, PPP2R5A, NPLOC4, LUZP4, ACTB, MBTPS2, SHANK2, ATG13,
CNDP2, ICOSLG, NRL, DRD5, AGFG1, PGRMC2, TTTY14, RPL3, ATG10, RBM12, PCDHA6, FAM32A, MTOR, MCHR1, IL3, PPARA, MIEF1, LOC100131825, ZNF384, GOSR2, PIAS4, TFDP1, P2RX2, CAPN11, CHRM5,
OVOL1, ZNF609, DNMT3L, SP2, NUP50, FGF23, NFYA, LYZL6, GLI1, PCDHB17P, KIF24, RBMY2FP, SEL1L, IQCK, LARP4B, ZSCAN5A, NKIRAS2, UBOX5, GNAT1, HEXA-AS1, TAF6, WIPF2, TEX13A, HCCS, CTDP1,
POLDIP3, FOXN1, ATP2B3, DRC11, LRRC1, NUP214, IRGC, MAGEC3, H2AP, WIZ, FAM149B1, PAPOLG, GDAP1L1, PROP1, FOXD3, FAM86C1P, PNPLA2, U2AF2, FBXO42, QPCTL, S1PR5, HUWE1, NPPC, RPL19, RPS4X,
TRIM14, CDK13, CNTN2, LIM2, MRPS2, RPS24, FOXD2, MAML1, RPLP1, PIERCE1, VENTXP1, RHO, ALKBH1, RPL18, RPS3A, TCP10L3, KRT35, PRX, NFYC, DRD4, ATP2C1, TTC17, RASSF7, USP49, GNA11,
RPS13, AMELY, SRF, CIITA, FOCAD, LOC100506571, KCTD2, PDHA1, MED25, ZBTB7B, RPL7A, SNTB2, PCDHB1, LAMA1, AMBRA1, YWHAH-AS1, POU6F1, AKAP17A, ADGRG1, CACTIN, HCG4B, CENPO, RPS2, PRPH2, RGR,
TBL2, PRSS53, RPL10, MSH6, FBXO21, IGHG1, MUC3A, RPS18, HMGXB3, GOSR1, IGLV6-57, BUB1, MOGAT2, ZSCAN32, HYAL4, WDR48, SNPH, KANK1, HR44, RPL30, HIC2, PLEKHA8P1, PAX4, POM121L2, MBOAT7,
FNTB, RPLP0, MVK, EDEM3, CEP43, ARL4D, GPR12, ZCCHC4, PRDM11, ALOX12B, RPS15A, ZNF41, APAF1, JMJD6, CRHR2, PYCR3, RPS6, VPS28, STK38, TTC23, SLC28A2, GAPDH, MYH14, BRSK2, OCRL,
SMARCD1, RPS3, TMED10, MARK4, RPS15, CDC23, RPS16, CHRNA6, ZSWIM1, UBAP2, TSSK2, GJA9, CAPN10, TGFBR1, PHF8, HGH1, HSPB1, TBX5, MTNAP1, KCNQ2, BORA, TEDAR, EEF1G, DEDD, MAP2K4,
FRMD8, ADCYAP1R1, GPRIN2, CDC25C, ARSF, CCDC70, PIGO, DESI2, TPSG1, MBD3, MYC, MOS, ERI2, CLTA, EIF3F, SGK2, POLR3F, MIER2, FBXL18, NTN1, ZFY, TRPM8, POU3F3, SHPK, ISG20L2

Gene set: MARK4 knockdown 96h A549
